Organism: Homo sapiens
Source: Enrichr library LINCS L1000 Chem Pert
Set type: genes differentially expressed after treatment with a drug or compound
Resource: https://clue.io/

Up-regulated or higher (108):
- SMYD3 (SET and MYND domain containing 3)
- PPFIBP2 (PPFIB scaffold protein 2)
- ADCYAP1 (adenylate cyclase activating polypeptide 1)
- RAD50 (RAD50 double strand break repair protein)
- MAP2K2 (mitogen-activated protein kinase kinase 2)
- LOC145678
- GUF1 (GTP binding elongation factor GUF1)
- MTMR7 (myotubularin related protein 7)
- GTF2H3 (general transcription factor IIH subunit 3)
- CACYBP (calcyclin binding protein)
- ABCA4 (ATP binding cassette subfamily A member 4)
- PVR (PVR cell adhesion molecule)
- PTK2B (protein tyrosine kinase 2 beta)
- PDIA5 (protein disulfide isomerase family A member 5)
- NPM1 (nucleophosmin 1)
- CASP1 (caspase 1)
- ARHGAP33 (Rho GTPase activating protein 33)
- ATP2B2 (ATPase plasma membrane Ca2+ transporting 2)
- NCR3 (natural cytotoxicity triggering receptor 3)
- BCLAF1 (BCL2 associated transcription factor 1)
- CFH (complement factor H)
- NOS3 (nitric oxide synthase 3)
- HTR3A (5-hydroxytryptamine receptor 3A)
- ZNF10 (zinc finger protein 10)
- DLEC1 (DLEC1 cilia and flagella associated protein)
- UTP14A (UTP14A small subunit processome component)
- TGFB2 (transforming growth factor beta 2)
- HAVCR1 (hepatitis A virus cellular receptor 1)
- MEIS3P1 (Meis homeobox 3 pseudogene 1)
- NPHS1 (NPHS1 adhesion molecule, nephrin)
- HTR2C (5-hydroxytryptamine receptor 2C)
- NR0B2 (nuclear receptor subfamily 0 group B member 2)
- CALY (calcyon neuron specific vesicular protein)
- NR2E3 (nuclear receptor subfamily 2 group E member 3)
- PPIA (peptidylprolyl isomerase A)
- BIRC2 (baculoviral IAP repeat containing 2)
- SMC3 (structural maintenance of chromosomes 3)
- ARHGEF3 (Rho guanine nucleotide exchange factor 3)
- ADSL (adenylosuccinate lyase)
- GM2A (ganglioside GM2 activator)
- HIGD2A (HIG1 hypoxia inducible domain family member 2A)
- CD44 (CD44 molecule (IN blood group))
- DUT (deoxyuridine triphosphatase)
- NRCAM (neuronal cell adhesion molecule)
- FBXO9 (F-box protein 9)
- SULT1E1 (sulfotransferase family 1E member 1)
- IFNGR1 (interferon gamma receptor 1)
- IL17RC (interleukin 17 receptor C)
- PPP1CA (protein phosphatase 1 catalytic subunit alpha)
- HLF (HLF transcription factor, PAR bZIP family member)
- KIF18B (kinesin family member 18B)
- PLPBP (pyridoxal phosphate binding protein)
- ITM2B (integral membrane protein 2B)
- HADH (hydroxyacyl-CoA dehydrogenase)
- HTR5A (5-hydroxytryptamine receptor 5A)
- BTF3P11 (basic transcription factor 3 pseudogene 11)
- HGF (hepatocyte growth factor)
- CETN1 (centrin 1)
- DPM2 (dolichyl-phosphate mannosyltransferase subunit 2, regulatory)
- STAMBP (STAM binding protein)
- ING1 (inhibitor of growth family member 1)
- LIN7A (lin-7 cell polarity scaffold A)
- NOTCH1 (notch receptor 1)
- NSUN6 (NOP2/Sun RNA methyltransferase 6)
- HSPG2 (heparan sulfate proteoglycan 2)
- PRPF18 (pre-mRNA processing factor 18)
- HOMER2 (homer scaffold protein 2)
- NTRK2 (neurotrophic receptor tyrosine kinase 2)
- BTBD2 (BTB domain containing 2)
- ZNF512B (zinc finger protein 512B)
- HNRNPA3 (heterogeneous nuclear ribonucleoprotein A3)
- ITGB5 (integrin subunit beta 5)
- MT1G (metallothionein 1G)
- HUS1 (HUS1 checkpoint clamp component)
- B9D2 (B9 domain containing 2)
- RASGRP2 (RAS guanyl releasing protein 2)
- HSPA1L (heat shock protein family A (Hsp70) member 1 like)
- SERPINE1 (serpin family E member 1)
- TRIM13 (tripartite motif containing 13)
- CTBP2 (C-terminal binding protein 2)
- NPHS2 (NPHS2 stomatin family member, podocin)
- APC (APC regulator of Wnt signaling pathway)
- CYP51A1 (cytochrome P450 family 51 subfamily A member 1)
- EDA (ectodysplasin A)
- CEP72 (centrosomal protein 72)
- IL22RA1 (interleukin 22 receptor subunit alpha 1)
- CD47 (CD47 molecule)
- DDX31 (DEAD-box helicase 31)
- INF2 (inverted formin 2)
- ALG8 (ALG8 alpha-1,3-glucosyltransferase)
- DCHS2 (dachsous cadherin-related 2)
- DR1 (down-regulator of transcription 1)
- HLTF (helicase like transcription factor)
- RERE (arginine-glutamic acid dipeptide repeats)
- ITGA7 (integrin subunit alpha 7)
- NEU2 (neuraminidase 2)
- PROM1 (prominin 1)
- KLHL26 (kelch like family member 26)
- NBR1 (NBR1 autophagy cargo receptor)
- HMBS (hydroxymethylbilane synthase)
- ITSN1 (intersectin 1)
- IER3IP1 (immediate early response 3 interacting protein 1)
- ITGA2B (integrin subunit alpha 2b)
- GHR (growth hormone receptor)
- BDH2 (3-hydroxybutyrate dehydrogenase 2)
- IDH2 (isocitrate dehydrogenase (NADP(+)) 2)
- DTL (denticleless E3 ubiquitin protein ligase adapter)
- TAF1A (TATA-box binding protein associated factor, RNA polymerase I subunit A)

Down-regulated or lower (92):
FMO2, CACNA1I, GBE1, CCL5, TNFRSF4, ABHD2, BBX, GATA3, SLITRK2, CD58, EHMT1, ASCL1, CDK1, PIK3R4, GNG5, CLEC7A, BTC, HESX1, HBB, XBP1, DEPDC5, CDKN1C, FKBP4, BRD4, CCN2,
GABRR2, DTNB, CPS1-IT1, STAT5B, DUSP7, GINS2, ARHGAP33, CACNB1, DLK2, AOX1, EMX1, RXYLT1, GTF2E2, HNRNPH2, CPS1, ZNF814, CYP2A7, HAND2, GSTZ1, SMARCA4, ZNF862, BGN, TLE1, CPSF1, INPP1,
PLCB3, EIF5A, B3GALT1, TNIP1, BLNK, DAXX, ARID5B, MIR9-1HG, DNAJB12, DDR1, ATF4, CSNK1G1, BNC2, ADCY2, ARHGAP17, FLOT1, BEND5, RNPS1, ATXN7L1, BRCA1, ELP5, HCN2, NPEPL1, COQ8A, CDC6,
DSPP, CALM1, ABCD2, ADH7, INTS15, BLOC1S1, LPGAT1, TMCO1, CEP135, ARHGAP25, ZNF813, AP3S2, ESS2, APOL5, DAG1, ERAP1, ZNF816

Set: CPC010 A549 6H-BRD-U86222656-10.0
